Gene list: CPC009 HCC515 6H-BRD-K20914082-10.0
Species: Homo sapiens
Database: Enrichr library LINCS L1000 Chem Pert
Set type: genes differentially expressed after treatment with a drug or compound
Resource: https://clue.io/

Up-regulated or higher (47):
CD7, PSMA7, PRY, ALX3, SNHG20, GOLGA2, HSPH1, ARSL, ALDOB, NMT1, ETV5, SYNGR3, MELK, PLCB3, BLOC1S1, BBX, GYPA, KAT7, ATG12, LYRM1, IL13RA1, FOXJ3, EHD1, ATP2A3, ATP5PO,
ASGR2, AAGAB, IGHM, ERBB3, KHDRBS3, PTK2B, AP3S2, AQP7, AASS, ATP9B, ADCY2, BABAM2, KCNJ12, BCL7A, KLHL21, AQP1, ACTL8, TJP1, BSPRY, ITGA2B, GLRA3, CIB2

Down-regulated or lower (41):
- ID3 (inhibitor of DNA binding 3)
- LONP2 (lon peptidase 2, peroxisomal)
- DNMT1 (DNA methyltransferase 1)
- CAPN1 (calpain 1)
- CALU (calumenin)
- HUNK (hormonally up-regulated Neu-associated kinase)
- PRDX6 (peroxiredoxin 6)
- MYO1F (myosin IF)
- MARS1 (methionyl-tRNA synthetase 1)
- ATG9A (autophagy related 9A)
- CREB3L1 (cAMP responsive element binding protein 3 like 1)
- HNF4A (hepatocyte nuclear factor 4 alpha)
- TLE6 (TLE family member 6, subcortical maternal complex member)
- PCLAF (PCNA clamp associated factor)
- NOX4 (NADPH oxidase 4)
- HUS1 (HUS1 checkpoint clamp component)
- ERBIN (erbb2 interacting protein)
- CUL9 (cullin 9)
- HTR5A (5-hydroxytryptamine receptor 5A)
- OR10J1 (olfactory receptor family 10 subfamily J member 1)
- MEAK7 (MTOR associated protein MEAK7)
- CBFA2T2 (CBFA2/RUNX1 partner transcriptional co-repressor 2)
- COPS7B (COP9 signalosome subunit 7B)
- IGF2BP2 (insulin like growth factor 2 mRNA binding protein 2)
- NOS2 (nitric oxide synthase 2)
- ASF1B (anti-silencing function 1B histone chaperone)
- LPCAT4 (lysophosphatidylcholine acyltransferase 4)
- BAG3 (BAG cochaperone 3)
- JMJD7 (jumonji domain containing 7)
- ASAP2 (ArfGAP with SH3 domain, ankyrin repeat and PH domain 2)
- PPP1R14B (protein phosphatase 1 regulatory inhibitor subunit 14B)
- NSUN6 (NOP2/Sun RNA methyltransferase 6)
- CMAS (cytidine monophosphate N-acetylneuraminic acid synthetase)
- SLC27A3 (solute carrier family 27 member 3)
- ALOX5AP (arachidonate 5-lipoxygenase activating protein)
- GMNN (geminin DNA replication inhibitor)
- KIR3DL1 (killer cell immunoglobulin like receptor, three Ig domains and long cytoplasmic tail 1)
- BEX4 (brain expressed X-linked 4)
- KLK13 (kallikrein related peptidase 13)
- ID4 (inhibitor of DNA binding 4)
- NR3C1 (nuclear receptor subfamily 3 group C member 1)
